Set: estriol-6140
Species: Homo sapiens
Database: Harmonizome dataset CMAP Signatures of Differentially Expressed Genes for Small Molecules
Set type: small molecule perturbation
Association: gene-small molecule associations by differential expression of gene following small molecule perturbation
Measurement: gene expression by microarray

Increased expression (99):
ABCB8, ABCG2, ACAN, ACRV1, ADGRG2, AFF4, AGRN, AHNAK, AIPL1, ALDH1L1, APOC1, ARVCF, ATP2B2, ATP8B1, B9D2, BBS9, BCL2L10, BET1L, BLZF1, C1QTNF1, CA7, CARD14, CCDC71, CDCP1, CES3,
CIB2, CLEC4M, COL2A1, CRABP1, CRYGC, CTRC, CXCL3, CYP2B6, CYP2W1, DAGLA, DDR1, EPHB4, EPN2, FOSB, FUT6, GABRQ, GPATCH4, H6PD, ICA1, IL22, INSL5, IQSEC1, KCNQ2, KLHL3, LBX1,
LRP1, MASP1, MINK1, MLF1, MLH3, NECAB2, NES, NKAIN1, NR6A1, NUDT18, NUP188, PADI1, PCNX2, PLXNB2, PRDM11, PRMT2IP, PTGER4, RAB6B, RARA, RASGRP2, RDH8, RHEB, RXRB, SEMA3C, SEMA7A,
SERPINE1, SFRP4, SNCG, SOCS3, SPIB, SPRR1B, SRSF5, ST7L, ST8SIA3, STARD13, SV2C, TAOK2, TBX21, TBXA2R, TCF7L1, TGFBI, TMC7, TMCC1, TRPC1, TTLL4, VAMP2, WNT2, YLPM1, ZNF771

Decreased expression (99):
- TRPV6 (transient receptor potential cation channel subfamily V member 6)
- RHOBTB2 (Rho related BTB domain containing 2)
- KIFC1 (kinesin family member C1)
- NRBP1 (nuclear receptor binding protein 1)
- FMO4 (flavin containing dimethylaniline monoxygenase 4)
- ERCC6L (ERCC excision repair 6 like DNA helicase)
- C14orf93 (chromosome 14 open reading frame 93)
- UPK3A (uroplakin 3A)
- COLQ (collagen like tail subunit of asymmetric acetylcholinesterase)
- ZBTB39 (zinc finger and BTB domain containing 39)
- EVA1B (eva-1 homolog B)
- ANXA3 (annexin A3)
- NHERF1 (NHERF family PDZ scaffold protein 1)
- FUT8 (fucosyltransferase 8)
- POGLUT2 (protein O-glucosyltransferase 2)
- LRCH1 (leucine rich repeats and calponin homology domain containing 1)
- CD82 (CD82 molecule)
- ZNF197 (zinc finger protein 197)
- MLYCD (malonyl-CoA decarboxylase)
- WDR91 (WD repeat domain 91)
- POLL (DNA polymerase lambda)
- PCDHGB5 (protocadherin gamma subfamily B, 5)
- RIGI (RNA sensor RIG-I)
- TRAF1 (TNF receptor associated factor 1)
- PRICKLE3 (prickle planar cell polarity protein 3)
- PIR (pirin)
- FKBP5 (FKBP prolyl isomerase 5)
- RAB3IL1 (RAB3A interacting protein like 1)
- ZNF85 (zinc finger protein 85)
- POLH (DNA polymerase eta)
- HIRA (histone cell cycle regulator)
- NOD2 (nucleotide binding oligomerization domain containing 2)
- ZC3H12A (zinc finger CCCH-type containing 12A)
- DHRS9 (dehydrogenase/reductase 9)
- VCPIP1 (valosin containing protein interacting protein 1)
- KIF13B (kinesin family member 13B)
- USP6 (ubiquitin specific peptidase 6)
- TMEM242 (transmembrane protein 242)
- SLC25A23 (solute carrier family 25 member 23)
- AGBL5 (AGBL carboxypeptidase 5)
- MTMR12 (myotubularin related protein 12)
- ZNF428 (zinc finger protein 428)
- TRIM36 (tripartite motif containing 36)
- EPHX1 (epoxide hydrolase 1)
- BSPRY (B-box and SPRY domain containing)
- HYAL3 (hyaluronidase 3)
- C1orf56 (chromosome 1 open reading frame 56)
- METRN (meteorin, glial cell differentiation regulator)
- TSPAN13 (tetraspanin 13)
- PLCB3 (phospholipase C beta 3)
- HCAR3 (hydroxycarboxylic acid receptor 3)
- PPP4R3B (protein phosphatase 4 regulatory subunit 3B)
- SLC38A12 (solute carrier family 38 member 12)
- S1PR4 (sphingosine-1-phosphate receptor 4)
- TMEM62 (transmembrane protein 62)
- HPSE (heparanase)
- SPON2 (spondin 2)
- IFIT1 (interferon induced protein with tetratricopeptide repeats 1)
- CHMP7 (charged multivesicular body protein 7)
- THRAP3 (thyroid hormone receptor associated protein 3)
- POMZP3 (POM121 and ZP3 fusion)
- LRFN4 (leucine rich repeat and fibronectin type III domain containing 4)
- EXD2 (exonuclease 3'-5' domain containing 2)
- ZBTB22 (zinc finger and BTB domain containing 22)
- ECSIT (ECSIT signaling integrator)
- SGMS1 (sphingomyelin synthase 1)
- CTNNBIP1 (catenin beta interacting protein 1)
- POM121 (POM121 transmembrane nucleoporin)
- SERPINI2 (serpin family I member 2)
- TRAPPC13 (trafficking protein particle complex subunit 13)
- MAP6D1 (MAP6 domain containing 1)
- PPM1H (protein phosphatase, Mg2+/Mn2+ dependent 1H)
- ZNF345 (zinc finger protein 345)
- IDI2-AS1 (IDI2 antisense RNA 1)
- USP18 (ubiquitin specific peptidase 18)
- GLCE (glucuronic acid epimerase)
- ZFP37 (ZFP37 zinc finger protein)
- HERC6 (HECT and RLD domain containing E3 ubiquitin protein ligase family member 6)
- CHM (CHM Rab escort protein)
- IRX5 (iroquois homeobox 5)
- ZFYVE16 (zinc finger FYVE-type containing 16)
- DTX4 (deltex E3 ubiquitin ligase 4)
- MXD3 (MAX dimerization protein 3)
- RAB33A (RAB33A, member RAS oncogene family)
- PYGB (glycogen phosphorylase B)
- GSTCD (glutathione S-transferase C-terminal domain containing)
- SPATS2 (spermatogenesis associated serine rich 2)
- WDR33 (WD repeat domain 33)
- ZNF528 (zinc finger protein 528)
- TNKS2 (tankyrase 2)
- NSUN3 (NOP2/Sun RNA methyltransferase 3)
- OR7E47P (olfactory receptor family 7 subfamily E member 47 pseudogene)
- ZMAT3 (zinc finger matrin-type 3)
- RAC3 (Rac family small GTPase 3)
- MBNL3 (muscleblind like splicing regulator 3)
- PHACTR1 (phosphatase and actin regulator 1)
- PAFAH1B2 (platelet activating factor acetylhydrolase 1b catalytic subunit 2)
- OAS3 (2'-5'-oligoadenylate synthetase 3)
- CD70 (CD70 molecule)
